Organism: Mus musculus
Source: Enrichr library SysMyo Muscle Gene Sets
Set type: genes differentially expressed in disease samples or models against controls
Resource: http://sys-myo.rhcloud.com/

Up-regulated or higher (16):
2310065F04Rik Cd209a Tmem87a Pfkfb3 Blvrb Pla2g4e Rtn1 Gm11266 Ampd1 Cap1 Ca3 Exd1 Zfp503 Sfrp1 Mylip Vegfc

Gene list: MGS1199 Murine age2to3mo quad calpain3 KO C3KO v WT GSE33931
Study: GSE33931
